Gene set: Guaifenesin
Species: Homo sapiens
Database: Enrichr library LINCS L1000 Chem Pert Consensus Sigs
Set type: genes differentially expressed after treatment with a drug or compound
Resource: https://maayanlab.cloud/sigcom-lincs/#/Download

Up-regulated or higher (247):
ABAT, ABCC4, ABHD17A, ABLIM1, ACD, ADCY9, ADGRA3, ADGRG6, AFF1, AFP, AGPAT5, AGT, AHSG, AKR1C3, ALB, ALCAM, ALDH1A3, ALG8, ANPEP, APMAP, APOA2, APOB, APOC3, APOH, ARHGAP29,
ASS1, ATAD2, ATP13A1, ATP6V1D, ATP8A1, ATP9A, BARD1, C2CD2, CADM1, CAPN2, CARHSP1, CARMIL1, CCNE2, CCNF, CDA, CDC7, CEMIP2, CERS2, CHAF1A, CKAP2, CKLF, CLGN, COASY, COL9A3, COQ8A,
CPB1, CPE, CRNKL1, CRY1, CRYBG3, CTSA, CTSV, CXCL1, DCT, DGKD, DHCR24, DHCR7, DHRS1, DIDO1, DKK1, DNAJB12, DNAJC9, E2F6, EEIG1, ELN, EML4, EPB41L4B, ERLIN1, EVI2A, F5,
FAM111A, FANCI, FEN1, FGFR4, FN3KRP, FSD1, FST, GINS2, GINS4, GLA, GOLGA8A, GOLM1, GPR183, GPX4, GRWD1, GSS, GSTM3, GULP1, HELLS, HOMER3, HOOK2, HOXC6, HP, HSPA8, IGFBP1,
IGFBP5, IKZF1, IMPA2, INHBA, INTS6, IPO13, ITGB1BP1, KAZN, KCNS3, KHDRBS3, KIF1B, KIF20A, KIF23, KLHL23, KLK10, KLK5, KLK6, KLK7, KRT23, LAMP5, LBP, LCN2, LDLRAP1, LOX, LRCH4,
LRIG1, LTBP3, MAMLD1, MAN2A1, MAT2A, MBD4, MIOS, MOK, MRPS16, MSL1, MUC16, MYBL1, MYLK, NAT1, NAV3, NAXD, NCAPD3, NECAB3, NGRN, NHERF1, NNMT, NOTCH2NLA, NPTX1, NPY, NTS,
NXN, PACSIN3, PAEP, PAQR4, PCK2, PCLAF, PCNA, PDE10A, PEG10, PFN2, PI3, PKP4, PLAAT3, PLIN1, PLK1, PLK2, PLOD2, PLSCR3, PMM2, POGLUT2, PPL, PPP1R1A, PRIM1, PROM1, PROS1,
PRPF6, PTGS2, PTTG1IP, RABEP2, RBP4, REEP1, REG1A, REXO2, RFX5, RHOB, RPS4Y1, RRBP1, RRM2, RRP8, RRS1, SACS, SC5D, SDC1, SERPINE2, SH3BP4, SHB, SHCBP1, SLC25A14, SLC35D1, SLC38A1,
SLCO4A1, SLN, SMCO4, SNRPB, SORL1, SPATS2L, SPC25, SPDL1, SPOCK1, SSX2IP, ST6GALNAC5, STAU1, SUCLG1, SUV39H1, SVIL, SYCP2, SYNM, TACC3, TBC1D9, TECR, TES, TEX2, TF, TFAP2C, THAP11,
THBS4, THEM6, TKTL1, TMSB15A, TNFRSF11B, TNFRSF21, TPBG, TRIM14, TRPS1, TTC39A, TUBG1, TWIST1, TXNDC9, UBE2C, UNC13B, VPS28, VTCN1, WWC1, YTHDF1, ZBED5, ZNF217, ZW10

Down-regulated or lower (247):
A2M, ABCA8, ABCG2, ACOT9, ACSL5, ADAMDEC1, ADIRF, AHCYL2, AIF1, ALDH1A1, ANGPT1, ANXA1, AOC1, APOD, APOL1, APOL3, ATF3, ATF4, BTG1, C1QA, C1QB, C1RL, C1S, CA12, CAVIN2,
CCDC59, CCL13, CCL5, CCL8, CD14, CD163, CD164, CD40, CD52, CD81, CD86, CD8A, CDH1, CDKN1A, CEACAM6, CEACAM7, CFH, CHST7, CLC, CLEC2B, COL1A2, COL21A1, COL3A1, COPS2, COPS7A,
COTL1, COX7A1, CPA3, CPM, CREB3L1, CRK, CST7, CSTA, CTH, CTSE, CTSS, CXCL10, CXCL11, CXCL12, CXCL9, CYBB, DAZAP2, DCLK1, DCN, DKK3, DRAM1, DRC9, ECM2, EDN3, EGFL6,
EIF5A, EMCN, ENPP2, ESR1, ETHE1, ETNK1, FABP7, FAIM2, FBLN5, FBXL12, FCER1G, FGL2, FXYD1, FXYD3, GABARAPL1, GABRP, GBP1, GJA1, GNLY, GOLT1B, GPATCH8, GPM6B, GSTP1, GTPBP8, GZMA,
GZMH, HBB, HLA-DQA1, HMOX1, HNMT, HOPX, HOXB2, HPGD, HSD11B1, HSPA6, ID4, IDO1, IER5, IFI27, IFI44L, IFITM1, IFNGR1, IGFBP2, IL2RB, IL32, IL33, IRF6, ISG20, ISLR, ITGA6,
ITM2A, JOSD1, KCNJ2, KDR, KRT19, LAPTM5, LDB2, LEFTY1, LGALS3, LGALS9, LHFPL6, LIMA1, LMO2, LTBR, LTF, LXN, LY96, MAFF, MECOM, MET, MME, MMP1, MMP12, MMP7, MMP9,
MS4A4A, MSX1, MT1H, MT1X, MT2A, MYLIP, NCK1, NKG7, NR4A1, NRN1, NT5E, NTRK2, NUPR1, OGN, OLFM4, PALLD, PCDH9, PCSK5, PDGFD, PEX5, PHC1, PIGR, PLBD1, PLEKHA5, PLPP3,
PNMA8A, POLR2I, POLR2K, PON3, POU2AF1, PPP1R15A, PRDX4, PRF1, PRSS8, PTCH1, PTP4A1, QPCT, RAB2A, RAB9A, RAC2, RAD23B, RBM34, RFTN1, RGCC, RNASE1, RPIA, RSL24D1, S100A8, S100A9, S100P,
SAT1, SCNN1A, SCPEP1, SEC63, SELENOP, SERPINA1, SERPINB1, SFTPA2, SFTPB, SFTPD, SH3BGRL, SHMT2, SLC2A3, SLC39A8, SMPDL3A, SNAI2, SOCS2, SORBS2, SPRED2, SRGN, STK10, STX18, TAGLN2, TAPBPL, TCEAL9,
TFCP2L1, TFPI, TGFBR2, TGM2, TLN1, TLR4, TMEM176A, TMEM176B, TMEM35A, TNFAIP6, TNFSF10, TP63, TRAF3IP2, TRIM22, TSPYL5, TUBB2A, TXN, UFM1, VWF, WASHC4, YBX3, YWHAH
